Organism: Homo sapiens
Source: Enrichr library LINCS L1000 Chem Pert
Set type: genes differentially expressed after treatment with a drug or compound
Resource: https://clue.io/

Up-regulated or higher (27):
- SERPINB13 (serpin family B member 13)
- PDE4DIP (phosphodiesterase 4D interacting protein)
- LGI1 (leucine rich glioma inactivated 1)
- CYP2A7 (cytochrome P450 family 2 subfamily A member 7)
- AURKA (aurora kinase A)
- ERG28 (ergosterol biosynthesis 28 homolog)
- SLC3A2 (solute carrier family 3 member 2)
- CD40 (CD40 molecule)
- REEP4 (receptor accessory protein 4)
- NPEPL1 (aminopeptidase like 1)
- EPOR (erythropoietin receptor)
- SPEN (spen family transcriptional repressor)
- RNASEH2A (ribonuclease H2 subunit A)
- RRP8 (ribosomal RNA processing 8)
- CCDC59 (coiled-coil domain containing 59)
- CLEC7A (C-type lectin domain containing 7A)
- MVB12B (multivesicular body subunit 12B)
- CPNE6 (copine 6)
- RPA1 (replication protein A1)
- ADH5 (alcohol dehydrogenase 5 (class III), chi polypeptide)
- IL22RA1 (interleukin 22 receptor subunit alpha 1)
- ASRGL1 (asparaginase and isoaspartyl peptidase 1)
- MELK (maternal embryonic leucine zipper kinase)
- XBP1 (X-box binding protein 1)
- SSTR3 (somatostatin receptor 3)
- RREB1 (ras responsive element binding protein 1)
- PLXNA1 (plexin A1)

Down-regulated or lower (12):
- AGRN (agrin)
- BAD (BCL2 associated agonist of cell death)
- CIB2 (calcium and integrin binding family member 2)
- CORO1A (coronin 1A)
- EIF2B3 (eukaryotic translation initiation factor 2B subunit gamma)
- GNA11 (G protein subunit alpha 11)
- IVD (isovaleryl-CoA dehydrogenase)
- KSR1 (kinase suppressor of ras 1)
- SASH3 (SAM and SH3 domain containing 3)
- SPDL1 (spindle apparatus coiled-coil protein 1)
- ZWILCH (zwilch kinetochore protein)
- ZXDC (ZXD family zinc finger C)

Gene set: CPC010 VCAP 24H-BRD-K93229693-10.0
